# CRCGN014_HEPG2_24H:J06

Organism: Homo sapiens
Source: Harmonizome dataset Carcinogenome Chemical Perturbation Carcinogenicity Signatures
Set type: small molecule perturbation
Association: gene-small molecule perturbation associations by differential expression of gene following small molecule perturbation
Measurement: gene expression by L1000 assay

3-nitropropanoic acid 21.83 um perturbation at 24 h in HEPG2 (Carcinogenome)

Increased expression (18):
- LCN2 (lipocalin 2)
- INPP4B (inositol polyphosphate-4-phosphatase type II B)
- NUDT9 (nudix hydrolase 9)
- ABHD4 (abhydrolase domain containing 4, N-acyl phospholipase B)
- HOXA10 (homeobox A10)
- BLMH (bleomycin hydrolase)
- ABCC5 (ATP binding cassette subfamily C member 5)
- DIPK1A (divergent protein kinase domain 1A)
- PEX11A (peroxisomal biogenesis factor 11 alpha)
- DDX42 (DEAD-box helicase 42)
- SMARCD2 (SWI/SNF related BAF chromatin remodeling complex subunit D2)
- MAPKAPK5 (MAPK activated protein kinase 5)
- SAA4 (serum amyloid A4, constitutive)
- IKBKE (inhibitor of nuclear factor kappa B kinase subunit epsilon)
- NMU (neuromedin U)
- VAV3 (vav guanine nucleotide exchange factor 3)
- CSK (C-terminal Src kinase)
- CEBPZ (CCAAT enhancer binding protein zeta)

Decreased expression (15):
ZNF586, CDKN1B, C2CD5, HERPUD1, PEG10, FABP5, NUP85, IARS2, CD320, PKIG, ST6GALNAC2, LDHD, DDX3Y, RAI14, ZSCAN18
